Organism: Homo sapiens
Source: Enrichr library LINCS L1000 Chem Pert
Set type: genes differentially expressed after treatment with a drug or compound
Resource: https://clue.io/

Up-regulated or higher (44):
- ALDH1A2 (aldehyde dehydrogenase 1 family member A2)
- ALG12 (ALG12 alpha-1,6-mannosyltransferase)
- ALOX5AP (arachidonate 5-lipoxygenase activating protein)
- APOE (apolipoprotein E)
- ARHGAP28 (Rho GTPase activating protein 28)
- BATF (basic leucine zipper ATF-like transcription factor)
- BMP3 (bone morphogenetic protein 3)
- BTF3P11 (basic transcription factor 3 pseudogene 11)
- CA12 (carbonic anhydrase 12)
- CBLL1 (Cbl proto-oncogene like 1)
- CCR3 (C-C motif chemokine receptor 3)
- CDKN2D (cyclin dependent kinase inhibitor 2D)
- COCH (cochlin)
- CYP39A1 (cytochrome P450 family 39 subfamily A member 1)
- DEPDC5 (DEP domain containing 5, GATOR1 subcomplex subunit)
- DERA (deoxyribose-phosphate aldolase)
- DIPK2B (divergent protein kinase domain 2B)
- DLEC1 (DLEC1 cilia and flagella associated protein)
- DNAJC2 (DnaJ heat shock protein family (Hsp40) member C2)
- DSG2 (desmoglein 2)
- DUSP7 (dual specificity phosphatase 7)
- EP400 (E1A binding protein p400)
- ETS2 (ETS proto-oncogene 2, transcription factor)
- GMNN (geminin DNA replication inhibitor)
- GNAT1 (G protein subunit alpha transducin 1)
- GYG2 (glycogenin 2)
- INHBE (inhibin subunit beta E)
- ITGA10 (integrin subunit alpha 10)
- ITGA2B (integrin subunit alpha 2b)
- LIMCH1 (LIM and calponin homology domains 1)
- NAXD (NAD(P)HX dehydratase)
- NOTCH1 (notch receptor 1)
- NRF1 (nuclear respiratory factor 1)
- OAT (ornithine aminotransferase)
- PARP2 (poly(ADP-ribose) polymerase 2)
- POU3F2 (POU class 3 homeobox 2)
- PRKCI (protein kinase C iota)
- PYY (peptide YY)
- SPP1 (secreted phosphoprotein 1)
- TAX1BP1 (Tax1 binding protein 1)
- TMEM97 (transmembrane protein 97)
- XBP1 (X-box binding protein 1)
- ZNF821 (zinc finger protein 821)
- ZNF862 (zinc finger protein 862)

Down-regulated or lower (27):
IPO7, CLTC, ATP6V1D, IGFBP1, TRAM2, ITFG2, APOA1, ADGRE3, BLK, TOR1A, EYA3, CRYZ, OR10J1, SATB1, RFC5, DCTN1, DOCK9, C3, PPIA, PCLAF, RFC2, GRB10, ATXN2L, TES, KXD1,
DAXX, SLC19A4P

Set: CPC002 VCAP 24H-iodophenpropit dihydrobromide-10.0
